Gene list: HDAC3 Hippocampus Knockout GSE72196
Species: Mus musculus
Database: Enrichr library RNA-Seq Disease Gene and Drug Signatures from GEO
Study: GSE72196
Set type: genes differentially expressed between conditions of a GEO RNA-seq study
Resource: http://www.ncbi.nlm.nih.gov/geo/

Up-regulated or higher (498):
Prkcb, Rnf145, Grm5, Fbxo31, Ppp2r2c, Lrrc4b, Fmn1, Stmn3, Pkd1, Dpp6, Klhl2, Ankrd11, Adgrl1, Olfm1, Atp2b4, Tenm2, Smarca2, Nrxn2, Dclk1, Ptprd, Grin2a, Wdfy3, Sptbn2, Psap, Jph4,
Atp6v1b2, Stxbp1, Timp2, Ywhag, Cbx6, Ghitm, Limch1, Herc1, Akap11, Rap1gap2, Eif4g1, Slc25a22, Nptxr, Eno1b, Sod2, Rgs4, Dmxl2, Usp9x, Slc25a23, Trim32, Ago2, Ankrd33b, Zbtb7a, Atp6v0a1, Eef2,
Gprin1, Vsnl1, Ppia, Grin2b, Cdk5r1, Cntn1, Maged1, Tbl1xr1, Mdh1, Zwint, St6galnac5, Gm42785, Rapgef2, Svop, Fbxw7, Dlgap1, Prrc2b, Clstn1, Pclo, Slc7a14, Tef, Ube3a, Sparcl1, Yars1, Cds2,
Atp6v1c1, Pacsin1, Scn4b, Arhgef9, Shank1, Cdk17, Prpf8, Nudt3, Kcnip3, Kcnma1, Pitpnm2, Actg1, Syt14, D430041D05Rik, Plxna2, Slc6a17, Herc2, Fam135b, Rap1gap, Wbp2, Coro2b, Ptprg, Apba2, Uhmk1, Syt11,
Strbp, Kcnj9, Plekhb2, Kcnb1, Dst, Actr10, Cyria, Snap25, Sez6, Serpini1, Dnajc6, Cplx2, Mapk1, Ankrd17, Faim2, C4b, Kmt2e, Snph, Fam168a, Lzts1, Mycbp2, Slc20a1, Rock2, Adcyap1r1, Dcaf7,
Ptprj, Atp5f1b, Pnma8b, Ttyh1, AI593442, Arpp21, Gnaq, Tle5, Rnf150, R3hdm1, Map1a, Dnajc5, Ubc, Sptan1, Gpr26, Nckap1, Tmem245, Rab3gap1, Celf2, Epn1, Camk2g, Arhgap44, Gm45105, Map7d1, Pfkm,
Calm3, Fat3, Gabbr2, Thy1, Pafah1b1, Sh3gl2, Dlgap4, Csmd1, Gnl3l, Mprip, Ptpre, Atp5f1a, Sv2b, Cnih3, Mapt, Camta1, Aatk, Klc2, Rpl9, Adam22, Hdac4, Nedd4, Tspan7, Trank1, Tenm4,
Gapdh, Gpm6b, Dock3, Ank3, Tspan5, Rab3c, Rab6b, Syp, Kcna2, Dnm1, Basp1, Bsn, Cadps, Srrm2, Tubb2a, Cdh2, Scn2a, Pkia, AC149090, Snrpn, Ctnnd2, Baz1b, Tcf20, Slc23a2, Klc1,
Plec, Grk3, Synj1, Lzts3, Nsf, Nav2, Dgkg, Rhob, Unc80, Caln1, Pak1, Cry2, Usp46, Setd2, Cyfip2, Fasn, Aff4, Prkce, Arfgef3, Stx1b, Aars1, Gm21092, Opcml, Gas7, Gfap,
Cacna2d1, Tubb5, Gm13722, Atp1b1, Cend1, Ubr3, Snhg11, Sqstm1, Tulp4, Dync1h1, Tuba1a, Slc12a5, Kdm5b, Son, Nrgn, Cacna1e, Nopchap1, Ttc3, Osbpl1a, Rabgap1l, Sec14l1, Rasl10b, Tnik, Usp22, Hrh3,
Ctsb, Gsk3b, Mapk8, Efr3a, Tanc2, Rnf112, Celf4, Nrcam, Gm17132, Snap91, Sprn, Dctn2, Rbfox3, Ube2o, Tomm20, Sort1, Lmtk2, Mapk8ip1, Camkk1, Tmem132b, Grik5, Plcb1, Nsd1, Ttll7, Tfrc,
Sgip1, Kcnq2, Tnr, Epb41l1, Bin1, Chn1, Cpeb4, Abhd8, Kcnd3, Atp2b2, Dzank1, Pten, Camk4, Ina, Mef2d, mt-Atp6, Gm42669, Rtn3, Aqp4, Eef1a2, Sv2a, Trio, Syt13, Rad23b, Oxr1,
Nos1, Nat8l, Hspa12a, Rims3, Arhgap32, Slc17a7, Hlf, Elmod1, Tmod2, Srgap3, Ywhaz, Tspyl4, Chd3, Pgm2l1, Nptx1, Mical2, Uchl1, Atp1a3, Akap6, Tbc1d24, Rasgrf1, Adgrb1, Scd2, Wdr6, Phactr1,
Spock2, Ubr5, Strn4, Rps2-ps10, Syngr1, Syne2, Ncam1, Adgrb2, Pcdh7, Rb1cc1, Rgs7bp, Tanc1, Atxn7l3, Rnf157, Abr, Gm45038, Rundc3a, Vdac1, Zfp365, Kmt2a, Tpi1, Hsp90aa1, Rplp0, Prickle2, Lztr1,
Map2, Napb, Baiap2, Tmem72, Mapk10, Sptbn1, Mbnl2, Ptprs, Noct, Sbf1, Cnksr2, App, Kit, Cadm3, Dagla, Tcaf1, Ptk2b, Ak5, Ndrg4, Supt6, Pde1b, Clip1, Apbb1, Setd5, Apc,
Brd2, Pde2a, Ndst3, Sncb, Opa1, Snap47, Calm2, Cadm1, Pip5k1c, Nefm, Agtpbp1, Kcna1, Syn1, Arhgap35, Syngap1, Nfix, Pgrmc1, Nnat, Sipa1l1, Celsr2, Kcnh7, Syn2, Fbxl16, Ncan, Adcy9,
Ank2, Mgat3, Pkm, Prkar1b, Birc6, Ncs1, Mras, Camk2a, Hecw1, Reln, Cmip, Cacnb4, Fut9, Adgra1, Kif21a, Mef2c, Camk2b, Setbp1, Tenm3, Plekha6, Tub, Dscaml1, Rap1gds1, Rangap1, Prnp,
Dmtn, Tuba1b, Fgd4, Dgki, Gm38356, Unc5a, Cap1, Scn8a, Rtn1, Gabrb2, Uba1, Dpysl2, Add2, Tuba4a, Sparc, Myh10, Gm17131, Myo5a, Ryr2, Disp2, Cdk16, Tmem178b, AC152063, Bcl11a, Atp6v1a,
Kif5c, Zfp488, Celf1, Ubr4, Flywch1, Gm42927, Gm28437, Aak1, Diras2, Aldoa, Rsf1, Slc38a6, Gdi1, Phyhip, Hnrnpu, Sirpa, Hmgcs1, Ckb, Thra, Copg1, Cul9, Cfl1, Cacnb2, Srcin1, Sez6l,
Camk2n1, Ywhab, Ywhah, Cpne7, Arpp19, Dlg4, Hectd4, Nt5dc3, Map1b, Camk1d, Plch2, Cltc, Calm1, Prkcz, Rasgef1a, Prrt2, Kif1b, Schip1, Nbea, Eno2, Mapk8ip2, Dpp10, Kif1a

Down-regulated or lower (498):
Vxn, Stum, Creb5, Abca2, Abcc5, Abi1, Abl2, Acsl3, Actb, Actr2, Actr3, Adam11, Adcy1, Adcy2, Adcy5, Add1, Aftph, Agrn, Ahctf1, Ahcyl2, Ahi1, Akap5, Akt1, Alcam, Aldh5a1,
Aldoc, Amfr, Ano3, Ap2b1, Aph1b, Aplp1, Apoe, Ar, Arap2, Arc, Arel1, Arglu1, Arhgap12, Arhgap23, Arhgap39, Arhgef11, Arhgef12, Arhgef17, Arhgef28, Arhgef3, Arpc2, Arpc5, Asap2, Astn1, Atp1a1,
Atp1a2, Atp2a2, Atp2b1, Atp2c1, Atp9a, Atrn, B3galt5, B3gat1, Bcan, Bcl2l1, Bcl6, Bdnf, Bhlhe22, Bpnt1, Bptf, Brd9, Btbd1, Btbd3, C1ql3, Cabp7, Cachd1, Cacng8, Cadm2, Cadps2, Calr,
Camkk2, Cap2, Cck, Ccn3, Ccnd1, Cd34, Cdc42bpa, Cds1, Chd5, Chgb, Chmp3, Chrm3, Chst2, Clcn4, Clptm1l, Clu, Cnih2, Cnp, Cntn4, Cntnap2, Cntnap5b, Cntnap5c, Col4a1, Col4a2, Cox8a,
Cpe, Cpne4, Crebbp, Creg2, Crim1, Crym, Csnk1a1, Cspg5, Csrp1, Cst3, Cttnbp2, Cyld, Dact3, Dbndd2, Ddx5, Dennd5a, Dgkb, Dgkh, Dgkz, Dhx33, Dio2, Dip2c, Dixdc1, Dkk3, Dmd,
Dnah9, Dnajb5, Dnajc27, Dner, Doc2b, Dock4, Dock9, Dsp, Dtna, Dtx4, Dusp3, Dusp4, Dusp5, Dusp6, Dvl1, Dzip1, Eef1a1, Egr1, Ehmt2, Eif4a1, Eif4a2, Eml6, Enc1, Eno1, Epha4,
Epha5, Epha6, Epha7, Errfi1, Etv1, Etv5, Exoc6b, Faah, Fam131a, Far1, Fat4, Fibcd1, Flna, Flnb, Frmpd4, Fry, Fyco1, G3bp2, Gabbr1, Gabra5, Gabrb1, Gabrg2, Gad1, Gad2, Gak,
Galnt16, Git1, Glul, Atp6-ps, Mtrnr2l7, Ctxnd1, Gm28438, Gm28661, Gm29216, Gvin2, Ncoa4-ps, Gm8730, Gnas, Gnat1, Golm1, Gpc1, Gpd2, Gpm6a, Gpr161, Gpt2, Gria1, Gria2, Gria3, Grik2, Grm3,
Gse1, Hdac9, Hectd1, Hectd2, Hivep2, Hnrnpl, Homer1, Homer2, Hpca, Hs3st4, Hsp90ab1, Hsp90b1, Hspa5, Hspa8, Hsph1, Htr1a, Htra1, Hunk, Icam5, Igfbp4, Il16, Impact, Inpp5f, Ints6l, Iqgap2,
Itfg1, Itga7, Jade2, Kalrn, Kbtbd11, Kcnd2, Kcnh3, Kcnip2, Kcnt2, Kcnv1, Kctd12, Kdm2a, Kdm7a, Kidins220, Kif5a, Kifap3, Kifc2, Klf13, Klhl13, Klhl7, Lats2, Lct, Lingo3, Lmo3, Lpl,
Lratd1, Lrp1b, Lrp4, Lrrc58, Lrrn1, Lsamp, Luzp2, Ly6e, Lynx1, Lypd1, Magi2, Mal, Mal2, Man1a, Man1a2, Man2a2, Map4, Mapk8ip3, Marcks, Mast2, Mast3, Mast4, Matk, Mbp, Mdga1,
Mdn1, Me3, Med14, Mfn2, Mgll, Mlec, Mmp17, Mn1, Mobp, Mrfap1, mt-Co1, mt-Co2, mt-Co3, mt-Cytb, mt-Nd1, mt-Nd2, mt-Nd3, mt-Nd4, mt-Nd5, Mtch1, Mtcl2, Mtor, Mturn, Myo9a, Nalcn,
Nbl1, Ncdn, Ndst4, Nell1, Nell2, Neto2, Neurl1b, Neurod6, Nf2, Nol4, Npdc1, Nptx2, Ca2, Nr3c2, Nr4a1, Nr4a3, Nrip1, Nrn1, Nrsn1, Nrxn3, Nsmf, Ntrk2, Nucks1, Numa1, Oga,
Olfml2b, Orai2, Pacs2, Pam, Pcdh10, Pcdh17, Pcdh20, Pcsk2, Pde1a, Pde4dip, Pdia6, Pdpk1, Pds5b, Pfkl, Pfn2, Phip, Pink1, Pkp2, Plcg1, Pld3, Plekhg1, Plin4, Plp1, Plppr4, Plxna1,
Pnisr, Pnkd, Podxl2, Pogk, Pou3f3, Ppfia2, Ppm1e, Ppp1r21, Ppp1r9a, Ppp1r9b, Prex1, Prkca, Prkcd, Prkcg, Prmt2, Prr14l, Psat1, Psd, Psd3, Ptbp3, Ptma, Ptn, Ptpn3, Ptprt, Purb,
Pygo1, Qki, Rab11fip4, Ralgapa1, Rapgef4, Rasal1, Rasal2, Rasgrp1, Rbfox1, Reps2, Rfx3, Rgs8, Ric1, Rin1, Robo2, Rph3a, Rplp1, Rpn1, Rps12, Rps2, Rps3a1, Rps9, Rpsa, Rtn4, Ryr1,
Ryr3, Sbk1, Scarb2, Sccpdh, Scg2, Scg5, Scn2b, Scn3b, Scrn1, Sel1l, Selenop, Senp6, Setx, Sfpq, Sgk1, Shisa6, Shisa7, Shroom2, Sidt1, Sipa1l3, Skil, Slc16a7, Slc17a6, Slc1a2, Slc1a3,
Slc24a2, Slc24a3, Slc25a5, Slc2a1, Slc30a9, Slc8a1, Slc8a2, Slk, Sms, Snd1, Socs7, Sorcs3, Sphkap, Spink8, Spred1, Spryd3, Srf, Srsf5, Sst, Sstr4, St13, St8sia3, Strip2, Strn, Stxbp5,
Syne1, Synj2, Syt4, Syt5, Tacc1, Tafa1, Tbc1d1, Tcf4, Tfdp2, Thsd4, Tle1, Tln2, Tmem151b, Tmem181a, Tmem181b-ps, Tmsb4x, Tnks2, Tppp, Trak2, Trf, Trhde, Trim37, Tro, Trpc4, Trpc5,
Trrap, Tsc22d3, Ubqln4, Unc13b, Usp11, Vgf, Vps13c, Wdr13, Wfs1, Wipf3, Wnk1, Ybx1, Zbtb16, Zbtb18, Zbtb20, Zcchc14, Zdhhc2, Zeb2, Zfhx4, Zfp704, Zfp831, Zhx3, Zfp638
